Organism: Homo sapiens
Source: Enrichr library LINCS L1000 Chem Pert Consensus Sigs
Set type: genes differentially expressed after treatment with a drug or compound
Resource: https://maayanlab.cloud/sigcom-lincs/#/Download

Up-regulated or higher (241):
TUSC2, RSL1D1, C2CD2, HOXC10, STAT3, SPIN1, MRTO4, SSNA1, COPS7A, RRS1, VCAM1, SCAND1, LSM4, BASP1, CTSB, SORD, CHRNA9, MOAP1, CASP2, ATP6V1G1, HOXB7, FGL1, SRPX2, MT1M, TIMM17B,
CD1E, KCNMA1, IFT20, MMD, IFRD2, NPAS2, PDK1, PRKD3, UPK1B, GDF15, WNT5A, SLC4A7, LSM8, HSD17B11, PCK2, ARHGEF10, DCPH1, OSMR, ZNF91, ADIRF, STK17A, AKR1C2, MREG, SLC1A1, PCGF2,
SEMA3B, JUNB, CARHSP1, KYNU, TFPI2, SLC7A8, AKR1C1, LAMA3, KRAS, PPP3CB, AP1S1, PFKFB3, LPAR1, TXNDC9, NPIPB3, CAMK2N1, COMMD4, CAV2, PUDP, TOMM22, FGB, ALDOC, CYBA, STEAP1, ZBTB20,
IRS1, SREK1IP1, NAV2, FABP4, CST6, PBK, AHNAK2, ATP8B1, AK4, LPCAT1, TCIM, TMOD1, RGS13, CDK1, PSAP, HELLS, EMP2, SELENOW, MT2A, GPNMB, KCNK3, WDR76, MT1HL1, BIRC3, GLUL,
IFI6, IGF2BP3, FGG, SST, HS3ST3A1, GATC, TBXA2R, EPHB2, USP7, TBC1D8, NAT1, LBH, TFPI, TAGLN2, SHROOM2, SNAP25, CYB5A, DPM2, SNAP29, DHRS2, PPP1R13B, GJA1, FOSB, GPR137B, BIK,
CHST2, MAOA, P4HA1, PIN1, AIM2, RBBP5, RAP2A, CXCL2, GEMIN6, MAFB, ZBTB38, EIF3G, ESR1, NR4A2, ABCC4, SERPINC1, SFTPC, SYBU, EIF2S3, MSMO1, SMS, SMAD6, PTGES, PDE2A, SLC30A1,
BNC2, DHPS, MAGT1, ENO2, HSPA8, SIK1, RMND1, ALOX5, LCE2B, SLC4A4, LTBP1, CHEK2, PRPF4, CITED2, NDUFB7, CA9, IFI27, DNAJA3, UBL5, FXYD3, SLC44A4, MT1F, TMPRSS4, RHOC, TRAPPC3,
CADM1, EPHA4, MT1X, BBX, TMEM106B, FKBP5, TRIB2, HILPDA, NIP7, MT1H, STEAP1B, FGA, CP, DUSP5, PGC, TBX2, RDH14, PEX11A, SIGLEC15, PRPH, CXCL5, E2F2, RBM3, BABAM1, CCK,
FARSA, EGR1, TPBG, ZNF593, ATP2B4, BANK1, EIF5A, SERPINA3, CHL1, MRPL40, GPER1, ERAP1, RAB14, CRIP1, NME6, SLC25A17, ITIH3, NRN1, ZNF124, AKAP12, COG7, TCEAL9, MT1G, APOC3, C4BPA,
FOXD1, MT1E, SUV39H1, VANGL1, CPS1, CD1C, OLFM1, SGK1, SNCG, CDCA4, MRPS16, SSR3, SPINK1, TNFAIP2, SIVA1, HOXC6

Down-regulated or lower (247):
ACAA2, ACAT1, ACSL1, ACTA1, ACTA2, ACTN2, ADA2, ADGRA3, ADGRF5, AKT3, ALDH1A1, ANKRD11, ANKRD28, ANPEP, ANXA3, AP2A2, APOD, ARHGEF40, ASPN, ATP8B4, AUTS2, BGN, BMP4, C3AR1, CANT1,
CASP10, CCN2, CCNG1, CCP110, CCR2, CCR7, CD200, CD302, CD55, CDC20, CDH1, CDK2AP1, CEACAM1, CEACAM5, CEACAM6, CEACAM8, CES3, CHD7, CHST15, CILP, CKB, CKM, CLCA2, CLCA4, CLDN3,
CLIP2, COBL, COCH, COL9A2, COL9A3, COQ8A, COX7A1, CPA3, CPSF1, CRISPLD2, CRYAB, CSRP3, CYCS, CYTIP, CYTL1, DACH1, DCN, DDAH1, DDX21, DENND5A, DHCR7, DLC1, DLK1, DSC3, DSG3,
DSP, DYSF, EFHD1, EGFL6, EIF3F, EMP3, EPB41L3, EPCAM, EPS8L2, EXPH5, FABP7, FAR2, FBLN5, FCGR2A, FGF9, FHL1, FKBP11, G6PD, GAB2, GABRP, GALNT3, GAS6, GASK1B, GNAS, GOLGA8A,
GOLGA8H, GPR171, GPRC5B, GRB14, GREM1, HACD1, HBD, HMGB2, HSPA6, IL27RA, INAVA, ITGAM, JCHAIN, KCTD14, KLHL41, KRT14, KRT18, KRT19, KRT5, KRT6A, KRT6B, KRT8, LAIR1, LAPTM4B, LGALS3BP,
LMCD1, LTF, LXN, MAGEA12, MAGEA3, MAGEA6, MAGED1, MAL, MAML1, MAP7, MB, MBOAT7, MBP, MCTP1, MLXIP, MMP7, MPP1, MXRA5, MXRA7, MYH2, MYL1, MYL2, MYLK, MYO5C, MYOT,
NASP, NCF4, NCOR2, NID1, NINJ1, NOL4, OLFM4, OPHN1, P2RX1, PADI2, PAK1, PAN2, PBX1, PCNA, PDE4A, PDGFD, PDGFRA, PELI2, PERP, PHLDA1, PLAC8, PLAGL1, PLEKHB1, PLIN2, PLXNC1,
PMP22, POSTN, PRAME, PROM1, PRSS3, PTGER2, PTGIS, PTX3, PUF60, RAB40B, RBPJ, RCAN1, RCAN2, RECK, RNF130, RNF19B, RNF44, RTN2, RUNX1T1, RUNX3, S100A8, SAMD4A, SCD5, SCN3A, SEMA4D,
SERBP1, SERPINB5, SERPINE2, SFN, SH3BP4, SIDT2, SIRT3, SLN, SMAD7, SMARCC2, SMPX, SORL1, SOS2, SOX10, SPRR1B, SSX1, STK10, STON1, SUN1, SYNM, TACSTD2, TAGLN, TGFB1, THBS1, TLE4,
TLR4, TMEM255A, TMX4, TNNC1, TNNC2, TNNI2, TNNT1, TPM3, TPSAB1, TPSB2, TRIM44, TSPAN4, TTN, TUBA1A, TYMS, UGT8, WFDC1, WLS, XYLT1, YBX1, ZNF281, ZSCAN18

Set: Sulfametopyrazine
